# AC-77-VS60_10uM

Organism: Homo sapiens
Source: Harmonizome dataset NIBR DRUG-seq U2OS MoA Box Gene Expression Profiles
Set type: drug perturbation
Association: gene-drug perturbation associations by differential expression of gene following drug perturbation
Measurement: gene expression by RNA-seq

Dose=10uM, Reserpine, Vesicular Monoamine Transporter 2 (VMAT2) Inhibitors;Norepinephrine Uptake Inhibitor targeting SLC18A1, SLC18A2 (Novartis, 5770)

Increased expression (22):
- RPLP0 (ribosomal protein lateral stalk subunit P0)
- SERF2 (small EDRK-rich factor 2)
- GUK1 (guanylate kinase 1)
- FDPS (farnesyl diphosphate synthase)
- SCD (stearoyl-CoA desaturase)
- DDIT4 (DNA damage inducible transcript 4)
- RPLP1 (ribosomal protein lateral stalk subunit P1)
- BLVRB (biliverdin reductase B)
- RHOG (ras homolog family member G)
- RPS10 (ribosomal protein S10)
- TSTD1 (thiosulfate sulfurtransferase like domain containing 1)
- TMSB10 (thymosin beta 10)
- FDFT1 (farnesyl-diphosphate farnesyltransferase 1)
- RPL19 (ribosomal protein L19)
- TNNI3 (troponin I3, cardiac type)
- SSR4 (signal sequence receptor subunit 4)
- GPX4 (glutathione peroxidase 4)
- DPM3 (dolichyl-phosphate mannosyltransferase subunit 3, regulatory)
- RPL13A (ribosomal protein L13a)
- FAU (FAU ubiquitin like and ribosomal protein S30 fusion)
- C12orf57 (chromosome 12 open reading frame 57)
- PHPT1 (phosphohistidine phosphatase 1)

Decreased expression (8):
- COTL1 (coactosin like F-actin binding protein 1)
- MCAM (melanoma cell adhesion molecule)
- YBX3 (Y-box binding protein 3)
- TAGLN (transgelin)
- POTEF (POTE ankyrin domain family member F)
- YBX1 (Y-box binding protein 1)
- TPM1 (tropomyosin 1)
- ACTG1 (actin gamma 1)

Link: https://pubchem.ncbi.nlm.nih.gov/compound/5770
